Oleic acid_NCI-H2347
Homo sapiens, Harmonizome dataset Tahoe Therapeutics Tahoe 100M Perturbation Atlas

Oleic acid perturbation in NCI-H2347 cell line (Tahoe Therapeutics)

Set type: drug perturbation
Association: gene-drug perturbation associations by differential expression of gene following drug perturbation
Measurement: gene expression by RNA-seq

Increased expression (100):
- NDRG1 (N-myc downstream regulated 1)
- PLEC (plectin)
- ITGA2 (integrin subunit alpha 2)
- EEF2 (eukaryotic translation elongation factor 2)
- MYH9 (myosin heavy chain 9)
- FTH1 (ferritin heavy chain 1)
- ERO1A (endoplasmic reticulum oxidoreductase 1 alpha)
- TSC22D2 (TSC22 domain family member 2)
- HSP90AB1 (heat shock protein 90 alpha family class B member 1)
- GAPDH (glyceraldehyde-3-phosphate dehydrogenase)
- EZR (ezrin)
- FNDC3B (fibronectin type III domain containing 3B)
- ELL2 (elongation factor for RNA polymerase II 2)
- MYO5B (myosin VB)
- LAMC2 (laminin subunit gamma 2)
- ASPH (aspartate beta-hydroxylase)
- CTNNB1 (catenin beta 1)
- UBA6 (ubiquitin like modifier activating enzyme 6)
- MSN (moesin)
- LOC112694756 (uncharaterized LOC112694756)
- ANXA2 (annexin A2)
- TRIO (trio Rho guanine nucleotide exchange factor)
- FHIP1A (FHF complex subunit HOOK interacting protein 1A)
- LAMB3 (laminin subunit beta 3)
- F11R (F11 receptor)
- G0S2 (G0/G1 switch 2)
- YWHAZ (tyrosine 3-monooxygenase/tryptophan 5-monooxygenase activation protein zeta)
- ADAM9 (ADAM metallopeptidase domain 9)
- SDC4 (syndecan 4)
- NFKB1 (nuclear factor kappa B subunit 1)
- AKAP13 (A-kinase anchoring protein 13)
- MBOAT2 (membrane bound glycerophospholipid O-acyltransferase 2)
- EEF1A1 (eukaryotic translation elongation factor 1 alpha 1)
- CTNNA1 (catenin alpha 1)
- GPRC5A (G protein-coupled receptor class C group 5 member A)
- BHLHE40 (basic helix-loop-helix family member e40)
- PTK2 (protein tyrosine kinase 2)
- DCBLD2 (discoidin, CUB and LCCL domain containing 2)
- TACSTD2 (tumor associated calcium signal transducer 2)
- NPM1 (nucleophosmin 1)
- RALGPS2 (Ral GEF with PH domain and SH3 binding motif 2)
- PPARD (peroxisome proliferator activated receptor delta)
- FLNA (filamin A)
- RAB11FIP1 (RAB11 family interacting protein 1)
- PLOD2 (procollagen-lysine,2-oxoglutarate 5-dioxygenase 2)
- AHNAK (AHNAK nucleoprotein)
- MT2A (metallothionein 2A)
- FLNB (filamin B)
- SLC2A1 (solute carrier family 2 member 1)
- SPTBN1 (spectrin beta, non-erythrocytic 1)
- RNF145 (ring finger protein 145)
- BNIP3L (BCL2 interacting protein 3 like)
- SFTPA2 (surfactant protein A2)
- MYO10 (myosin X)
- MYO6 (myosin VI)
- IGF2BP2 (insulin like growth factor 2 mRNA binding protein 2)
- TXNRD1 (thioredoxin reductase 1)
- APLP2 (amyloid beta precursor like protein 2)
- POTEF (POTE ankyrin domain family member F)
- SGMS2 (sphingomyelin synthase 2)
- ITGB1 (integrin subunit beta 1)
- DSPP (dentin sialophosphoprotein)
- MAP1B (microtubule associated protein 1B)
- GRB10 (growth factor receptor bound protein 10)
- TJP2 (tight junction protein 2)
- FXR1 (FMR1 autosomal homolog 1)
- ATP2B4 (ATPase plasma membrane Ca2+ transporting 4)
- TNIP1 (TNFAIP3 interacting protein 1)
- KDM6A (lysine demethylase 6A)
- DSCAM (DS cell adhesion molecule)
- MCL1 (MCL1 apoptosis regulator, BCL2 family member)
- PPP1R15A (protein phosphatase 1 regulatory subunit 15A)
- TPM3 (tropomyosin 3)
- APP (amyloid beta precursor protein)
- FOS (Fos proto-oncogene, AP-1 transcription factor subunit)
- SMAD3 (SMAD family member 3)
- PFKFB3 (6-phosphofructo-2-kinase/fructose-2,6-biphosphatase 3)
- SEMA3B (semaphorin 3B)
- CD44 (CD44 molecule (IN blood group))
- NFKBIA (NFKB inhibitor alpha)
- SLMAP (sarcolemma associated protein)
- FAM3C (FAM3 metabolism regulating signaling molecule C)
- HSPA8 (heat shock protein family A (Hsp70) member 8)
- ABL2 (ABL proto-oncogene 2, non-receptor tyrosine kinase)
- EMP1 (epithelial membrane protein 1)
- PLEKHA5 (pleckstrin homology domain containing A5)
- ARRDC3 (arrestin domain containing 3)
- B4GALT5 (beta-1,4-galactosyltransferase 5)
- NFKBIZ (NFKB inhibitor zeta)
- DTNA (dystrobrevin alpha)
- BRD2 (bromodomain containing 2)
- SLC2A3 (solute carrier family 2 member 3)
- FAM13A (family with sequence similarity 13 member A)
- RAD23B (RAD23 nucleotide excision repair protein B)
- RASA2 (RAS p21 protein activator 2)
- SQSTM1 (sequestosome 1)
- UBE2E1 (ubiquitin conjugating enzyme E2 E1)
- ANXA5 (annexin A5)
- DUSP5 (dual specificity phosphatase 5)
- ERRFI1 (ERBB receptor feedback inhibitor 1)

Decreased expression (100):
- PTMA (prothymosin alpha)
- HSP90B1 (heat shock protein 90 beta family member 1)
- TMSB10 (thymosin beta 10)
- HSPA5 (heat shock protein family A (Hsp70) member 5)
- FBXO32 (F-box protein 32)
- RPL35A (ribosomal protein L35a)
- LPP (LIM domain containing preferred translocation partner in lipoma)
- EIF1 (eukaryotic translation initiation factor 1)
- TMSB4X (thymosin beta 4 X-linked)
- TPT1 (tumor protein, translationally-controlled 1)
- CANX (calnexin)
- IFI16 (interferon gamma inducible protein 16)
- ISG15 (ISG15 ubiquitin like modifier)
- PARP14 (poly(ADP-ribose) polymerase family member 14)
- EXT1 (exostosin glycosyltransferase 1)
- TPM4 (tropomyosin 4)
- SOX4 (SRY-box transcription factor 4)
- RPL34 (ribosomal protein L34)
- ACTG1 (actin gamma 1)
- LIMCH1 (LIM and calponin homology domains 1)
- IFIH1 (interferon induced with helicase C domain 1)
- RPLP1 (ribosomal protein lateral stalk subunit P1)
- F3 (coagulation factor III, tissue factor)
- SAMD4A (sterile alpha motif domain containing 4A)
- IFI6 (interferon alpha inducible protein 6)
- RPS8 (ribosomal protein S8)
- RPS24 (ribosomal protein S24)
- ARHGAP20 (Rho GTPase activating protein 20)
- SLC38A1 (solute carrier family 38 member 1)
- FBXO34 (F-box protein 34)
- VCL (vinculin)
- ARHGAP5 (Rho GTPase activating protein 5)
- ZC3HAV1 (zinc finger CCCH-type containing, antiviral 1)
- IFIT3 (interferon induced protein with tetratricopeptide repeats 3)
- TTC3 (tetratricopeptide repeat domain 3)
- RPS29 (ribosomal protein S29)
- CAVIN1 (caveolae associated protein 1)
- PALLD (palladin, cytoskeletal associated protein)
- EPCAM (epithelial cell adhesion molecule)
- CEP350 (centrosomal protein 350)
- RPL23 (ribosomal protein L23)
- RIGI (RNA sensor RIG-I)
- RNF213 (ring finger protein 213)
- S100A10 (S100 calcium binding protein A10)
- ANKRD17 (ankyrin repeat domain 17)
- RPS19 (ribosomal protein S19)
- IFITM3 (interferon induced transmembrane protein 3)
- CSTB (cystatin B)
- RPS13 (ribosomal protein S13)
- RPS27A (ribosomal protein S27a)
- WARS1 (tryptophanyl-tRNA synthetase 1)
- GFPT1 (glutamine--fructose-6-phosphate transaminase 1)
- RPS14 (ribosomal protein S14)
- TMEM263 (transmembrane protein 263)
- ASH1L (ASH1 like histone lysine methyltransferase)
- IFITM1 (interferon induced transmembrane protein 1)
- SH3KBP1 (SH3 domain containing kinase binding protein 1)
- EIF2AK2 (eukaryotic translation initiation factor 2 alpha kinase 2)
- CCND1 (cyclin D1)
- MYL12A (myosin light chain 12A)
- RRBP1 (ribosome binding protein 1)
- AP3B1 (adaptor related protein complex 3 subunit beta 1)
- IRF2BP2 (interferon regulatory factor 2 binding protein 2)
- MDK (midkine)
- MAP3K13 (mitogen-activated protein kinase kinase kinase 13)
- SP100 (SP100 nuclear body protein)
- MDM2 (MDM2 proto-oncogene)
- BDP1 (BDP1 general transcription factor IIIB subunit)
- DDX60 (DExD/H-box helicase 60)
- MX2 (MX dynamin like GTPase 2)
- YY1 (YY1 transcription factor)
- COXFA4L3 (cytochrome c oxidase associated subunit FA4L3)
- RPS21 (ribosomal protein S21)
- MAML2 (mastermind like transcriptional coactivator 2)
- IFI27 (interferon alpha inducible protein 27)
- LRCH3 (leucine rich repeats and calponin homology domain containing 3)
- HSPB1 (heat shock protein family B (small) member 1)
- FNIP1 (folliculin interacting protein 1)
- RPS23 (ribosomal protein S23)
- KPNB1 (karyopherin subunit beta 1)
- BASP1 (brain abundant membrane attached signal protein 1)
- RACK1 (receptor for activated C kinase 1)
- GNAS (GNAS complex locus)
- TMEM123 (transmembrane protein 123)
- CD2AP (CD2 associated protein)
- EFNA5 (ephrin A5)
- INTS6 (integrator complex subunit 6)
- RPL9 (ribosomal protein L9)
- RPL37A (ribosomal protein L37a)
- GOLGA4 (golgin A4)
- APOL6 (apolipoprotein L6)
- ARF1 (ARF GTPase 1)
- HMGB1 (high mobility group box 1)
- RAD21 (RAD21 cohesin complex component)
- ETFA (electron transfer flavoprotein subunit alpha)
- RPL36A (ribosomal protein L36a)
- PIK3C2A (phosphatidylinositol-4-phosphate 3-kinase catalytic subunit type 2 alpha)
- RPLP2 (ribosomal protein lateral stalk subunit P2)
- COPB1 (coat protein complex I subunit beta 1)
- RBM47 (RNA binding motif protein 47)
